Organism: Homo sapiens
Source: Harmonizome dataset LINCS L1000 CMAP Chemical Perturbation Consensus Signatures
Set type: small molecule perturbation
Association: gene-small molecule associations by differential expression of gene following small molecule perturbation
Measurement: gene expression by L1000 assay

Increased expression (280):
RPS23, ZNF106, PRDX6, SMARCC1, IQGAP1, RPS10, PBX2P1, PTCRA, TRAPPC10, TRPM4, CDK5R1, GNAI2, TYRO3, AP3B1, LIMK1, ABCD1, CLTB, PSAP, TCP11L1, TBC1D1, NTSR1, RPL7A, CENPO, FAM168B, MED9,
FAM222B, MYL7, VAPB, CALB2, TET3, CTRL, PIP4K2B, KDM2A, PLXNA3, PPP1R1A, CES1, HNF1A, SLC35C1, AKAP13, LINC03124, WDR62, EDC3, POMC, ALS2CL, ELK1, ZC3H13, EPN1, HLA-DOA, MGAT1, RPL41,
MKI67, BAHD1, NFKBIL1, TMEM164, ILRUN, MYH7, EEIG1, NT5DC3, ORM1, BCL2L11, CYP46A1, SLC18A2, YKT6, PPP2R5D, DONSON, SLC5A6, HEBP2, RETSAT, CBX6, PEX5, CCT3, TPR, ACOT7, TGM2, XRCC6,
GPR107, MVD, UNC119B, POP1, RPS18, SIT1, RPS9, KLHL18, CARS1, MYL10, IL22RA1, RPS4X, RRP1, TNNC1, RPL27A, PLPPR3, CRYBG2, KLK14, MYBL2, RPL9, ZNF215, FGF21, TULP4, SLC7A1, TREML2,
TOP6BL, RPL21, ATF7IP2, BAK1, GJC1, PPP6R2, SLC9D1, NOS3, FLNB, SBF1, BAIAP3, NXF2, PLEKHJ1, ACAA1, DKKL1, SLC25A28, MACROH2A2, PITX3, RPLP0, SYT5, TDP1, RPL39, LMO1, MBTPS1, ACLY,
CSK, SAMD4B, SLC7A6, TNFAIP1, NCBP1, FUT3, CYTH2, VCP, RPL30, TNNI3, PITPNM1, PDGFB, MAOB, CTSZ, CDC37L1, CALM3, EIF5B, CELP, AARS1, ZBTB7B, GRIK5, PDIA5, GFUS, CDV3, WDR4,
ATAT1, TAOK2, PADI1, PER1, KRT3, IGFBP2, GPC1, ZBTB39, GFI1, MALL, B3GNT3, CLDN6, PJA1, NCAPH, ERC2, F3, APLP1, MYH7B, NAB2, CCDC70, PROC, CLCN2, CREB3, RBM14, TGM3,
DHRS9, TCOF1, SYNE2, DTX3, ARHGEF18, ARHGEF4, CYB5R2, VIL1, SLC25A1, THRAP3, SUPT6H, DPF1, TMED9, CA3, CLIC3, CALY, CRYBA4, ELL2, RANBP2, EPS8L2, PDCD11, ETHE1, TPSD1, KCNG1, LCP1,
RBM4, ARK2N, RXRA, ATP13A2, LIG1, SERPINA3, AGPAT2, WDR55, ATP6V0D1, UBR5, TP73, SSBP3, HOXD10, TCF15, PLP1, PAIP2B, SSUH2, PEX2, MBD3, TRAK1, H1-2, CLCN1, ADGRA3, ULBP2, CLSTN1,
RPS15, GFRA2, ORC1, SIRPA, COPG1, AHCTF1, TCF3, KLK12, MRTFA, ATXN7L3B, MAL, HSP90AB1, PNPLA6, GSTA1, GDPD2, ABCF3, SIX6, LRRFIP2, BRPF1, GMDS, DDX24, CDH12, CD79A, VRK3, ELL,
UBAP2, PPP6R1, INPP5A, KCNAB3, TSPYL4, KHSRP, ATOSB, FER, DUSP3, AAAS, SCMH1, MC1R, FADS3, SFMBT1, ADAMTS13, FSTL3, MAB21L2, TATDN2, SLC25A3, HLA-B, HNRNPUL2, PKMYT1, EVX1, GET1, TESK1,
ZFTRAF1, SNAI1, SAE1, PDE6A, RPL4

Decreased expression (313):
MMP27, ZWINT, TMEM50A, TCP10L, CUL5, PSG1, TEAD1, ABI3BP, HFE, KRIT1, HS3ST3B1, SH2D3C, KCNJ3, WRNIP1, PRKG1, GNG10, STAG2, TAS2R4, ST8SIA3, LATS1, KCNJ2, GRM6, PPP1R9A, ECT2, STAMBP,
NUP43, MPG, KRAS, TYMS, ANXA7, YARS2, KRABD4, KLHL29, LPAR1, WSB1, WSCD2, SPRY1, ATG10, INPP5B, LINC00588, AK5, VDAC3, RACGAP1, FOXI1, CSN3, ZBTB20, ITGA4, RSRC1, C1orf174, DNAJB14,
COL8A2, DYNC2LI1, TRAPPC3, TMBIM4, NUP42, STAG3L4, SCRN3, ZNF12, LDLRAD4, CA1, MRPS15, GLRB, UROD, NME6, ECI1, AKAP10, THYN1, PPIE, UNC5C, NMBR, FZD1, ISL1, CSAD, EMID1, CLCN5,
ZNF226, CCZ1B, GNL3L, TOP2A, CCDC25, EN2, DENR, SF3A3, GUCY1B1, MGAT2, HPF1, NUP54, FAM204A, SPTLC3, ZIC4, REXO2, EYA1, FGF20, TCEAL1, LINC00667, DIAPH3, EXO5, DYM, TRPC3, GSTCD,
SCGB1D1, TMEM106B, C1orf50, HECW1, MRAP, COPZ1, RECQL, MAGOHB, CACNB2, MAN2A2, TECTA, SKP2, AIRIM, TEX41, NRIP2, BICC1, OLFML1, COX11, MID1, F2RL3, PHC3, AIPL1, GRM5, ZMYM4, RECK,
CCDC30, PRPS2, PTPN12, NLGN1, GSS, TAS2R14, S100PBP, ISLR, PRKAR1A, RALGPS2, BBX, TMX1, TRIT1, RBPMS, ZFP30, SPTA1, PPP1R12B, CYP2U1, ATG14, HMGN4, TAS2R8, CSN2, SLC25A6, AASDHPPT, TMEM109,
RPA1, GPR6, SNRPE, PRR14L, SMURF2, ATF1, NFAT5, STAB1, CTBS, ARSJ, PHLDA1, SOCS6, UTP11, TSPAN5, IL20RA, ANGEL2, EPPIN, ARL6IP5, IGFBP7, CDKN1B, PYROXD1, RASSF9, STS, KLHL28, GRM7,
L2HGDH, AZF1, GRIA3, FBXO4, CHD2, OGFOD3, PTGDR, PCDH12, H2AX, PDE6B, FBXW4P1, IFT46, PSD3, NPVF, TASL, DLGAP5, DPYD, HMGXB4, RARB, ZKSCAN8, SRD5A3, CRIM1, ZBTB44, GNG13, COX16,
SLC5A4, STEAP4, GABRA6, SUMO4, FRMPD4, DIP2A, IFNA5, TSPAN9, AP5M1, DNAJC28, LRP5L, CD248, PARL, PYCR1, MAB21L1, BTN1A1, ZNF44, PKN2, PICALM, FAABTP, NOTCH2NLA, UPK3A, NID2, PLA2R1, LGALS13,
PYHIN1, CTSL, CYP2B6, TPM1, ZMYM1, ZNF148, DRD1, H2BC14, PDE1A, CD46, TMEM63A, PPFIBP1, MAD2L1, ASB8, NRN1, FLCN, VPS11, MRPL9, CD244, CDC7, SMUG1, VEZT, ASIC1, PDE10A, APEX2,
COQ7, RFC4, CYP39A1, PIGK, PLXDC1, SYNJ2BP, CFAP69, RCAN2, MCM6, MRE11, DPAGT1, IL37, SMIM14, ZNF623, MINPP1, RNF125, ZNF345, ITM2B, MANSC1, PDZRN4, LRRC17, SCIN, KDM5D, MAGEF1, PPEF1,
TMEM80, DNAJA3, FAM76A, RAB8A, CLEC4E, CHST12, CBX3, BABAM1, USP48, SERPINB1, NFS1, LDHB, WDR45, BMI1, PPFIA4, CFAP68, FN3KRP, TTC28, FPGT, CCND2, LIMS3, NDE1, QTGAL, ENOPH1, POLR1B,
ITGA1, PTGIS, DCUN1D1, CCDC90B, CISD1, LSM5, TRMT13, CST4, NANOG, ZNF205-AS1, EDNRA, CDKN3, ADGRA2

Gene list: BRD-K24343201
